lncHSC experiment 254
Mus musculus, LncRNA2Target, expression changes after lncRNA knockdown or overexpression

Genes that go up (175):
Chrna1os, Gm19688, Gm10829, Fxyd1, Gbp7, Ak4, Dnah3, Galnt9, Otud4, Sox1ot, Gm10482, Fam3c, Abca17, Hmgb3, Ighv1-36, Gm10826, Hmgcs1, Slc13a3, Gm6211, Gm29759, Gm5559, Ccdc187, Gm13252, Gm4613, Rpl7a-ps5,
6720475M21Rik, Lhfpl3, Hps3, Gzma, Eif4g2, Thpo, Slc1a2, Ifnz, Nlgn2, Tmem181b-ps, AA672651, Hfm1, P2ry12, Gm13293, Clgn, Myoz1, Gm8523, Clec2g, Gm36120, Gm32036, Gm5461, Gm6736, Ighv6-5, Slc35g3, Nfatc3,
Atp6v1c2, Scamp4, Gm9378, Gm34866, Cysltr1, Mgarp, Gm1123, Gm2897, Ppp1r42, Fabp3-ps1, Ccdc142, Tmem95, Gm14227, Gm15497, D930028M14Rik, Snx5, Postn, Ighd2-4, 4930519L02Rik, Pip5kl1, 9130227L01Rik, Gm5643, Champ1, Itga7, Grin2c,
Upk3bl, Or10z1, Cdk15, Atp5pb-ps, 5830415G21Rik, Fbxl16, BC048644, Cd3d, Plet1, Gm15886, Gm19327, Gm15916, Mrgprb2, Gm35572, Gm8326, Cd300lg, 4931429L15Rik, Tpt1, Lpcat3, Gabbr1, Tph1, Ighg2b, Gm13921, Adh1, Gm4478,
Gm8051, Ntf5, Dpysl3, EU599041, Gm14401, Gm9874, Themis, Samd8, Gm6425, Atp5f1b, Synpo2, Liat1, Slc38a5, Gnptab, Hmgb1-rs16, Lpin3, C230085N15Rik, Bcl2, Gm13858, Gm4755, Gm13267, Kit, Rtraf-ps, Gm32443, Prox1,
Fscn3, Pak5, Got1l1, Gm26515, 4930578M07Rik, Hoxa9, Nucleolin, Id1, Npm1, 4930515G16Rik, Gm2619, Iho1, 2310034O05Rik, Or4e2, Srl, Lrrn1, Zfp367, Unc80, Gm12786, Ldhb, Rad54l, Gm9899, Gm4793, Crtam, Cd6,
Ighv1-17, Gm5445, Rps4x, Gm10729, Hspa8, Or6c66b, Vmn2r29, Gm30411, Csn3, Cul4a, Rasip1, Rbp2, Ccne2, Gm2840, Tspyl5, Gcat, Gm35037, Nup58, Gm26615, Mir1950, Arf4os, Ighv1-82, Cdk19os, Acly, Igkv2-112

Genes that go down (154):
1700018A14Rik, 2010310C07Rik, 2610306O10Rik, 2900060N12Rik, 4930412C18Rik, 4930474N09Rik, 4933437G19Rik, 5330406M23Rik, 5730460C07Rik, A330076C08Rik, Ackr3, Acss2os, Actb, Ak7, Akr1b7, Ankrd66, Arfgap2, Asphd1, Aurkc, B2m, Bcar3, Brd7, C1qtnf9, C330022B21Rik, C8b,
Ccnb3, Cd96, Chl1, Cxcr5, D030040B21Rik, D630003M21Rik, D730001G18Rik, Dlk2, Dnajb11, Dok2, Elavl2, Erap1, Fam217a, Fam24a, Fhad1, Fndc7, Frem2, Gclm, Ggt6, Gipc2, Gjc1, Gm10054, Gm10157, Gm10638, Gm11830,
Gm12104, Gm12182, Gm13216, Gm13261, Gm13571, Gm14861, Gm14862, Gm15326, Gm15651, Gm16525, Gm16740, Gm17052, Gm18485, Gm18609, Gm18760, Gm21269, Gm26991, Gm27177, Gm2974, Gm32200, Gm33178, Gm34821, Gm36211, Gm3716, Gm3851,
Gm46369, Gm4973, Gm5122, Gm5928, Gm5960, Gm6096, Gm6119, Gm6607, Gm6900, Gm7039, Gm8428, Gm8835, Gm8880, Gm9118, Gpr61, H1f2, H2ac13, H2bc14, H60c, Hc, Hcst, Hnrnpa0, Hsf2bp, Htt, Ighv1-25,
Ighv1-61, Ighv14-1, Ighv4-2, Igkv4-74, Ip6k3, Kcnk13, Lamc2, Lamp5, Lilra6, Lin28b, Lonrf2, Lpo, Lrriq1, Mia, Mir3473e, Mir421, Mir6981, Mirg, Nt5m, Or4c35, Pcdhb7, Pcnx2, Pln, Pnpla3, Ppargc1a,
Prcd, Prkab2, Ptma, Rab3b, Rarb, Rcc2, Rgs6, Rpl14, Rpl21-ps7, Rpl3, Rpl32, Rpl35a-ps7, Rpl7, Rps10-ps2, Rps15a, Rps16, Rps8, Scarna17, Scn3a, Sdhc, Sema3b, Spatc1l, Stpg4, Tnfrsf19, Tpd52-ps,
Tpm1, Tulp1, Upk1b, Zfy1
